Organism: Homo sapiens
Source: KnockTF
Method: differential expression after knockdown or knockout of a transcription factor or cofactor; direction is not given

Most changed genes, in the source's order (500):
IL1B, HSPA5, ACLY, TMEM167A, ARPP19, DUSP6, IAH1, MT1X, RABGAP1, MAK16, NIP7, UBE2Q1, TNFRSF1B, MAOA, SERPINB2, CTDSPL, KIF3B, NDP, ADAMTS1, MMGT1, HBEGF, ERI1, STC1, TELO2, ZCCHC9,
CSRP1, CERK, KCNJ2, CH25H, ELOVL5, ATP6V1C1, GOLT1B, IGFBP1, GREM1, PPP3CB, EGR1, MPP4, LRIG1, F2RL1, NFE2, TAGLN3, BZW2, BMPR2, ACADM, KCTD10, CA12, TMED5, HMOX1, ID3, MYLIP,
NAE1, CYP1B1, LARS2, ANGPTL2, CBX6, MAP2K4, GTF2E1, RRAGC, SERPINE2, SFXN1, STX1A, RIMS3, METTL9, MTMR2, VGF, NDRG1, PNO1, ITK, CYCS, CXCL8, KLHL24, TSPAN10, TRIAP1, TTL, PPARGC1A,
EFNB2, SLC16A3, SESN1, SENP2, MT1G, PEDS1, PLAUR, DNAJB1, LARP4B, LZTFL1, TBCB, FCF1, SERPINE1, MORF4L1, VWCE, AXL, SSBP2, TBX2, ST3GAL5, SERPINB7, IL12A, BEX1, ARHGAP22, CSF3, RPF1,
GFPT2, CREB3L2, LAMA5, ENO2, GEM, FEN1, EIF4EBP2, ATP6V0D2, CPA4, ADAMTS5, RNF145, AP4E1, CA9, ACOX2, POP7, COL5A2, EDN1, PHF20, UHMK1, NAMPT, LPXN, PIP5K1C, AKR1C3, ZCCHC24, PRKCH,
CYB561A3, PAFAH1B1, CD68, GM2A, ANXA6, TMED7, DUSP1, CXADR, SLC7A5, LOC729177, MYC, TMX1, TRPV2, PPME1, MT1M, BIRC5, RARRES2, ADSL, IL13RA1, TM7SF2, WFDC3, CEMIP, TM2D2, NT5E, WDR82,
ANKS1A, DAW1, TMEM33, SIPA1L2, TFPI2, YAP1, ITPRIP, LMNB2, JPT2, TMEM50A, MAFB, MMP3, USP38, DCP2, COQ9, GPAT3, KIAA1191, ASIP, SLC6A8, MGC87042, TMEM119, TM7SF3, IGFBP3, MT1F, GDF15,
TRIM22, CNIH3, JUN, SLC35F2, KTN1, BNIP3, TNFRSF14, KLHL29, DDAH1, PERP, ST8SIA5, CIAO1, VGLL4, IFIT2, SH2B3, VCAN, SNTB2, ADA, VPS36, SLC1A3, CASP3, AHNAK2, ID2, CRABP2, LIFR,
EHD1, NGF, MOK, VPS25, TMEM158, ZCCHC14, CSDC2, MKNK2, IER3, LOC654433, CDK6, PTGS2, SEMA4F, CLDN12, TMED10, ARL1, ABHD17C, EFCAB14, BBS10, PLSCR4, SLC2A1, ZBTB20, CD44, LYAR, ARCN1,
BCAT1, SLC38A1, ANGPTL4, SDC2, ZMAT3, POMT2, FBXL20, VRK3, GXYLT1, MYL12A, FBXO32, MRTO4, SP140, CFAP45, GOLGA4, LIF, AFF4, DBP, FYCO1, BTG2, SLC25A18, RAB26, RACGAP1, DCBLD2, ZNF207,
PPP3R1, ZNF524, FGF2, MCCC2, MCF2L, PHACTR2, SLC15A4, CREG1, H1-2, MCFD2, CEBPG, ZBED3, GLIPR1, RBM47, LOC729082, HELZ2, NR0B1, DSG2, KRT34, MORF4L2, TOMM34, B3GNT1, HKDC1, SLC29A2, SVEP1,
RND3, RGS17, ACKR3, GPNMB, ACP3, DENND6A, CYP26B1, HAS1, CCT5, TFRC, SIDT2, ALK, CTSA, TMEM71, ADO, PRKAB2, LCE1B, MOB3A, SLC37A4, ARC, CA11, MCM10, GADD45A, MLLT11, CMBL,
TCEAL7, KBTBD7, IER5, PIR, C2CD2, FOXD1, CAPN5, ACTA2, FZD6, LYPLA1, ETS1, DYNC1LI2, YRDC, GPR68, MRPL3, PNLIPRP3, BCL3, CRADD, AUH, MTHFD2L, DHRS9, SERPIND1, SLC39A14, SERTAD2, GSE1,
SEL1L3, TPST1, LXN, SHISA5, ECH1, ANKRD37, KANK2, IMPA2, SHC3, AOX1, F3, UAP1, MXD4, PGRMC1, VMA12, SH3PXD2A, CLNS1A, ABHD8, ANTXR2, PRRT3, LRP5L, H1-0, KRT79, MRPL32, PURB,
FRMD4A, CAMSAP2, CYB561D1, MDFIC, B3GNT6, FOXO1, RRAGB, MT1E, ERI3, NTNG1, CBL, PPP1R15A, TIMP4, TRIM25, CSTF2T, SNAPC1, ARL4C, EMP1, RGS4, SNORA12, PRICKLE2, FOSL1, ELOVL1, SLC2A14, SYTL3,
SEMA7A, NEDD8, PIM2, UCN2, ZFYVE26, RRS1, FBXO21, ACSF2, BICD2, TMEM100, MTMR6, NUMB, TEX261, YPEL3, METTL15, TBC1D23, NAV1, WDR37, ZNF217, RNF38, RBPJ, ETFDH, LAGE3, EZR, MIEF1,
PNMA2, GDAP1, NINJ1, MIX23, LRFN4, SLC35F4, NUCB2, TMEM106C, WNT7B, RNF144A, TUBB6, RRN3, TNS3, BLK, PHB1, CAND1, SQLE, ELAPOR1, HSPA4L, COQ10A, SPSB1, NSUN2, CDS1, DDX46, LOX,
NAGPA, SLC6A10P, CHCHD5, TSPAN9, FUCA1, CDKN1B, TSEN15, DUSP3, CHD7, UCHL1, IER5L, ABCC2, TSPAN13, DDX1, APBB3, SLC4A7, KRTAP1-5, HSD17B8, STAMBPL1, STAG3L3, XKR3, GABARAPL1, GCLM, CDC25B, MYO7B,
IMPA1, LRRN4CL, MST1, PITPNC1, ATOSA, LYPD1, TMEM150A, PCGF5, RSBN1, COL22A1, XPC, MMP1, MIR503HG, KAZALD1, CBLB, TRIB1, SUV39H1, LBP, SH2D4A, FSCN1, AIM2, PAPPA, ZNF791, EBNA1BP2, ISCU,
TPBG, SPRY2, FOLR3, METTL1, CCSER2, CRY2, KLF2, IL6, TRIM5, HSD17B14, IFRD2, HIP1, SYTL4, ATP2B1, FERMT2, SGSM2, RENBP, SIK1, SPTLC3, IDI1, APPBP2, GPATCH2, ZNF697, GBP2, LOC100134259

Perturbed factor: BCL6 (DataSet_03_027)
